Organism: Homo sapiens
Source: Harmonizome dataset LINCS L1000 CMAP Signatures of Differentially Expressed Genes for Small Molecules
Set type: small molecule perturbation
Association: gene-small molecule associations by differential expression of gene following small molecule perturbation
Measurement: gene expression by L1000 assay

Increased expression (126):
- STOM (stomatin)
- HSPA1A (heat shock protein family A (Hsp70) member 1A)
- ANOS1 (anosmin 1)
- NPC1 (NPC intracellular cholesterol transporter 1)
- CHEK2 (checkpoint kinase 2)
- ITM2C (integral membrane protein 2C)
- SRGN (serglycin)
- CCL20 (C-C motif chemokine ligand 20)
- ALDH2 (aldehyde dehydrogenase 2 family member)
- PBX3 (PBX homeobox 3)
- CEACAM7 (CEA cell adhesion molecule 7)
- RNASET2 (ribonuclease T2)
- FAM107A (family with sequence similarity 107 member A)
- DUSP5 (dual specificity phosphatase 5)
- GPM6A (glycoprotein M6A)
- ME1 (malic enzyme 1)
- PEG10 (paternally expressed 10)
- TENT5A (terminal nucleotidyltransferase 5A)
- ITM2A (integral membrane protein 2A)
- DNAJB1 (DnaJ heat shock protein family (Hsp40) member B1)
- GSTP1 (glutathione S-transferase pi 1)
- GADD45B (growth arrest and DNA damage inducible beta)
- CALCOCO2 (calcium binding and coiled-coil domain 2)
- PTGDS (prostaglandin D2 synthase)
- KCNMA1 (potassium calcium-activated channel subfamily M alpha 1)
- CDKN1C (cyclin dependent kinase inhibitor 1C)
- TXNIP (thioredoxin interacting protein)
- CIB1 (calcium and integrin binding 1)
- WASHC4 (WASH complex subunit 4)
- STX1A (syntaxin 1A)
- ATP6AP2 (ATPase H+ transporting accessory protein 2)
- GLRX (glutaredoxin)
- ATG5 (autophagy related 5)
- SMARCD3 (SWI/SNF related BAF chromatin remodeling complex subunit D3)
- UCP2 (uncoupling protein 2)
- DHRS2 (dehydrogenase/reductase 2)
- PNMA2 (PNMA family member 2)
- CORO1A (coronin 1A)
- SKP1 (S-phase kinase associated protein 1)
- LIPA (lipase A, lysosomal acid type)
- BNIP3L (BCL2 interacting protein 3 like)
- SKAP2 (src kinase associated phosphoprotein 2)
- LGALS1 (galectin 1)
- CKB (creatine kinase B)
- WWTR1 (WW domain containing transcription regulator 1)
- HNMT (histamine N-methyltransferase)
- BST2 (bone marrow stromal cell antigen 2)
- CP (ceruloplasmin)
- ANK2 (ankyrin 2)
- TSPAN3 (tetraspanin 3)
- LGMN (legumain)
- REEP1 (receptor accessory protein 1)
- NOSIP (nitric oxide synthase interacting protein)
- NCAM1 (neural cell adhesion molecule 1)
- ATG2A (autophagy related 2A)
- IFI27 (interferon alpha inducible protein 27)
- SORBS1 (sorbin and SH3 domain containing 1)
- DAPK1 (death associated protein kinase 1)
- MAP1LC3B (microtubule associated protein 1 light chain 3 beta)
- BIK (BCL2 interacting killer)
- PSMB9 (proteasome 20S subunit beta 9)
- TFPI (tissue factor pathway inhibitor)
- SCPEP1 (serine carboxypeptidase 1)
- VCL (vinculin)
- IDI1 (isopentenyl-diphosphate delta isomerase 1)
- IDH2 (isocitrate dehydrogenase (NADP(+)) 2)
- BSG (basigin (Ok blood group))
- DES (desmin)
- IMPA2 (inositol monophosphatase 2)
- C7 (complement C7)
- FOSB (FosB proto-oncogene, AP-1 transcription factor subunit)
- ABCG2 (ATP binding cassette subfamily G member 2 (JR blood group))
- PPP1R3C (protein phosphatase 1 regulatory subunit 3C)
- PLA2G15 (phospholipase A2 group XV)
- PCCA (propionyl-CoA carboxylase subunit alpha)
- IFI6 (interferon alpha inducible protein 6)
- JPT1 (Jupiter microtubule associated homolog 1)
- PEG3 (paternally expressed 3)
- INSIG1 (insulin induced gene 1)
- RAD9A (RAD9 checkpoint clamp component A)
- LEFTY1 (left-right determination factor 1)
- PRSS3 (serine protease 3)
- FADS1 (fatty acid desaturase 1)
- HSPA2 (heat shock protein family A (Hsp70) member 2)
- CALM1 (calmodulin 1)
- LRRC17 (leucine rich repeat containing 17)
- NBL1 (NBL1, DAN family BMP antagonist)
- AGT (angiotensinogen)
- LDHB (lactate dehydrogenase B)
- UBR7 (ubiquitin protein ligase E3 component n-recognin 7)
- 1060P11.3
- MLF1 (myeloid leukemia factor 1)
- CPM (carboxypeptidase M)
- SNAP23 (synaptosome associated protein 23)
- SST (somatostatin)
- FOXO4 (forkhead box O4)
- ZNF589 (zinc finger protein 589)
- EPAS1 (endothelial PAS domain protein 1)
- CCL5 (C-C motif chemokine ligand 5)
- WIPI1 (WD repeat domain, phosphoinositide interacting 1)
- TUFT1 (tuftelin 1)
- LPIN2 (lipin 2)
- TRAK2 (trafficking kinesin protein 2)
- RNF167 (ring finger protein 167)
- CTH (cystathionine gamma-lyase)
- ALDOC (aldolase, fructose-bisphosphate C)
- CEMIP (cell migration inducing hyaluronidase 1)
- AFF1 (ALF transcription elongation factor 1)
- RNMT (RNA guanine-7 methyltransferase)
- PLD3 (phospholipase D family member 3)
- OLFML3 (olfactomedin like 3)
- DPYSL2 (dihydropyrimidinase like 2)
- SRPX (sushi repeat containing protein X-linked)
- LPIN1 (lipin 1)
- PBXIP1 (PBX homeobox interacting protein 1)
- C1QTNF3 (C1q and TNF related 3)
- RIDA (reactive intermediate imine deaminase A)
- PRAF2 (PRA1 domain family member 2)
- FABP3 (fatty acid binding protein 3)
- SYNM (synemin)
- SRC (SRC proto-oncogene, non-receptor tyrosine kinase)
- VIM (vimentin)
- GNG11 (G protein subunit gamma 11)
- ACOT7 (acyl-CoA thioesterase 7)
- STXBP1 (syntaxin binding protein 1)
- GRK5 (G protein-coupled receptor kinase 5)

Decreased expression (88):
- HIRA (histone cell cycle regulator)
- KRT19 (keratin 19)
- NUP62 (nucleoporin 62)
- ZHX2 (zinc fingers and homeoboxes 2)
- UTP14A (UTP14A small subunit processome component)
- TLCD3A (TLC domain containing 3A)
- NRIP1 (nuclear receptor interacting protein 1)
- GREM1 (gremlin 1, DAN family BMP antagonist)
- XBP1 (X-box binding protein 1)
- EIF4B (eukaryotic translation initiation factor 4B)
- KRT17 (keratin 17)
- VCAN (versican)
- EREG (epiregulin)
- EPCAM (epithelial cell adhesion molecule)
- TSKU (tsukushi, small leucine rich proteoglycan)
- DST (dystonin)
- CPE (carboxypeptidase E)
- CA12 (carbonic anhydrase 12)
- TFAP2A (transcription factor AP-2 alpha)
- GLUL (glutamate-ammonia ligase)
- BCL6 (BCL6 transcription repressor)
- LTF (lactotransferrin)
- CRABP2 (cellular retinoic acid binding protein 2)
- ARID1A (AT-rich interaction domain 1A)
- POSTN (periostin)
- HDGF (heparin binding growth factor)
- KRT15 (keratin 15)
- COMT (catechol-O-methyltransferase)
- KEAP1 (kelch like ECH associated protein 1)
- CD58 (CD58 molecule)
- AUTS2 (activator of transcription and developmental regulator AUTS2)
- PARP2 (poly(ADP-ribose) polymerase 2)
- YWHAE (tyrosine 3-monooxygenase/tryptophan 5-monooxygenase activation protein epsilon)
- SH3BP4 (SH3 domain binding protein 4)
- CKAP4 (cytoskeleton associated protein 4)
- GATA3 (GATA binding protein 3)
- PLPP3 (phospholipid phosphatase 3)
- CD24 (CD24 molecule)
- PLK2 (polo like kinase 2)
- CAMKK2 (calcium/calmodulin dependent protein kinase kinase 2)
- MECOM (MDS1 and EVI1 complex locus)
- GABPB1 (GA binding protein transcription factor subunit beta 1)
- PRR7 (proline rich 7, synaptic)
- RAD23B (RAD23 nucleotide excision repair protein B)
- KCNJ15 (potassium inwardly rectifying channel subfamily J member 15)
- SERPINA1 (serpin family A member 1)
- IGF1R (insulin like growth factor 1 receptor)
- ZFP36L2 (ZFP36 like 2 zinc finger CCCH-type)
- ATF5 (activating transcription factor 5)
- ESR1 (estrogen receptor 1)
- MLPH (melanophilin)
- EIF5A (eukaryotic translation initiation factor 5A)
- THBS1 (thrombospondin 1)
- ALCAM (activated leukocyte cell adhesion molecule)
- RGCC (regulator of cell cycle)
- IL27RA (interleukin 27 receptor subunit alpha)
- PHLDA1 (pleckstrin homology like domain family A member 1)
- PDGFA (platelet derived growth factor subunit A)
- DCK (deoxycytidine kinase)
- MYC (MYC proto-oncogene, bHLH transcription factor)
- EFEMP1 (EGF-like fibulin extracellular matrix protein 1)
- SFRP1 (secreted frizzled related protein 1)
- NFE2L2 (NFE2 like bZIP transcription factor 2)
- NPY1R (neuropeptide Y receptor Y1)
- KRT14 (keratin 14)
- SPON2 (spondin 2)
- CCND1 (cyclin D1)
- SPRY2 (sprouty RTK signaling antagonist 2)
- PDZK1 (PDZ domain containing 1)
- TGIF1 (TGFB induced factor homeobox 1)
- MSL1 (MSL complex subunit 1)
- SMYD2 (SET and MYND domain containing 2)
- DKK1 (dickkopf Wnt signaling pathway inhibitor 1)
- JADE2 (jade family PHD finger 2)
- SUV39H1 (SUV39H1 histone lysine methyltransferase)
- CFLAR (CASP8 and FADD like apoptosis regulator)
- STC2 (stanniocalcin 2)
- KRT6B (keratin 6B)
- KRT7 (keratin 7)
- TBX2 (T-box transcription factor 2)
- SEC22B (SEC22 homolog B, vesicle trafficking protein)
- RAB25 (RAB25, member RAS oncogene family)
- TACSTD2 (tumor associated calcium signal transducer 2)
- SPAG7 (sperm associated antigen 7)
- AQP9 (aquaporin 9)
- IGFBP7 (insulin like growth factor binding protein 7)
- ABCC1 (ATP binding cassette subfamily C member 1 (ABCC1 blood group))
- C6orf62 (chromosome 6 open reading frame 62)

Gene set: BRD-K33720394_(S)-1,1-dimethyl-2,3,4,9-tetrahydro-1H-pyrido[3,4-b]indole-3-carboxylic acid JAS07_00S_MCF7_6.0_h_10.0_um
